CPC014 ASC 24H-h7270-10.0
Homo sapiens, Enrichr library LINCS L1000 Chem Pert

Set type: genes differentially expressed after treatment with a drug or compound
Resource: https://clue.io/

Up-regulated or higher (75):
- RETREG2 (reticulophagy regulator family member 2)
- ARSD (arylsulfatase D)
- APOC1 (apolipoprotein C1)
- CRYGB (crystallin gamma B)
- ADRA1A (adrenoceptor alpha 1A)
- DPT (dermatopontin)
- CMPK1 (cytidine/uridine monophosphate kinase 1)
- TLR5 (toll like receptor 5)
- GHR (growth hormone receptor)
- KIF20A (kinesin family member 20A)
- PPP1R3D (protein phosphatase 1 regulatory subunit 3D)
- DNAH6 (dynein axonemal heavy chain 6)
- ACAT2 (acetyl-CoA acetyltransferase 2)
- SLC35F6 (solute carrier family 35 member F6)
- CARMIL1 (capping protein regulator and myosin 1 linker 1)
- FKBP3 (FKBP prolyl isomerase 3)
- EGF (epidermal growth factor)
- PLXND1 (plexin D1)
- ANKMY1 (ankyrin repeat and MYND domain containing 1)
- BRMS1 (BRMS1 transcriptional repressor and anoikis regulator)
- ARHGAP35 (Rho GTPase activating protein 35)
- HAVCR1 (hepatitis A virus cellular receptor 1)
- ARID1A (AT-rich interaction domain 1A)
- DHRS12 (dehydrogenase/reductase 12)
- ZNF862 (zinc finger protein 862)
- FGFR4 (fibroblast growth factor receptor 4)
- ARID5B (AT-rich interaction domain 5B)
- FAH (fumarylacetoacetate hydrolase)
- PHKB (phosphorylase kinase regulatory subunit beta)
- BPI (bactericidal permeability increasing protein)
- GNAI3 (G protein subunit alpha i3)
- COL1A1 (collagen type I alpha 1 chain)
- BIN3-IT1 (BIN3 intronic transcript 1)
- EN1 (engrailed homeobox 1)
- ARHGAP33 (Rho GTPase activating protein 33)
- PPP2R5D (protein phosphatase 2 regulatory subunit B'delta)
- HMBS (hydroxymethylbilane synthase)
- SLC25A4 (solute carrier family 25 member 4)
- MIF (macrophage migration inhibitory factor)
- TLL2 (tolloid like 2)
- PLEKHH3 (pleckstrin homology, MyTH4 and FERM domain containing H3)
- ADIPOR1 (adiponectin receptor 1)
- CCND2 (cyclin D2)
- NFKB2 (nuclear factor kappa B subunit 2)
- ZNF586 (zinc finger protein 586)
- DKK3 (dickkopf Wnt signaling pathway inhibitor 3)
- GSC2 (goosecoid homeobox 2)
- HSPH1 (heat shock protein family H (Hsp110) member 1)
- NUP214 (nucleoporin 214)
- PTK2B (protein tyrosine kinase 2 beta)
- CREBL2 (cAMP responsive element binding protein like 2)
- CPNE3 (copine 3)
- FBXO24 (F-box protein 24)
- ITGA8 (integrin subunit alpha 8)
- TDRD3 (tudor domain containing 3)
- CDC25A (cell division cycle 25A)
- ALMS1 (ALMS1 centrosome and basal body associated protein)
- CCT6A (chaperonin containing TCP1 subunit 6A)
- ASIC2 (acid sensing ion channel subunit 2)
- NSUN6 (NOP2/Sun RNA methyltransferase 6)
- PROS1 (protein S)
- C6orf120 (chromosome 6 open reading frame 120)
- AGRN (agrin)
- DLGAP4 (DLG associated protein 4)
- PDE6G (phosphodiesterase 6G)
- CHERP (calcium homeostasis endoplasmic reticulum protein)
- IGHM (immunoglobulin heavy constant mu)
- EPOR (erythropoietin receptor)
- MELK (maternal embryonic leucine zipper kinase)
- AHCY (adenosylhomocysteinase)
- MSRA (methionine sulfoxide reductase A)
- KIR3DL1 (killer cell immunoglobulin like receptor, three Ig domains and long cytoplasmic tail 1)
- GOLGA1 (golgin A1)
- C1QB (complement C1q B chain)
- BTN2A2 (butyrophilin subfamily 2 member A2)

Down-regulated or lower (129):
COX7C ADD3 ADCY2 CALR HOXA6 RITA1 AOX1 CNTFR ALOX5AP FAM53B TUBB6 IGFBP1 DBF4 ANK1 FHL1 FLJ11292 MNAT1 CTSE FBLN1 PREPL PPAN CLINT1 FOXG1 ILK BBS10
APOC4 ICAM3 ARHGAP33 FASTKD1 EPHB1 MSH6 HHLA1 ASGR2 ATP2A3 BRCA2 ADH5 IFT81 ARL3 ADAR GFAP CHN2 RECK BAD MAPK9 JPT2 AASDHPPT NUCB2 BUB1 POU4F2 CA4
INF2 CALY OGT GLOD4 BOP1 IFNA2 CD247 ING1 TCF12 GJB5 EPRS1 LINC01565 ASPN ASGR1 TIMM17B ART3 CROCCP3 DNAJC6 BCR DNAJC9 HMGCS1 PTGDR DCK ATF4 CD24
TOP2A NRF1 STAT5B HOOK1 RADX HDAC6 PMM2 BCL6 G3BP2 ATP6V1E1 DENR NPRL2 HSD17B11 CD7 CCDC81 SH3BP5 AURKA CREB1 CITED2 ATP8B2 IL1A BBX ALG12 DICER1 HPCAL4
ADAP2 CPA2 C2CD2 CDC14A HLA-DMA CLTB CYP1A1 ARHGAP25 LAMP5 NUP133 ERG28 CHIC2 MFSD1 MYL9 C2 CDK2AP1 GPX1 ALX3 BMP3 ALDH1A3 TBC1D1 USP14 NTRK2 GNAT1 HBB
ULK2 DLEC1 NOP14-AS1 MYOZ1
